CB-05-UD24_0.01uM
Homo sapiens, Harmonizome dataset NIBR DRUG-seq U2OS MoA Box Gene Expression Profiles

Dose=0.01uM, (3R)-3-amino-1-hydroxypyrrolidin-2-one, NMDA Glycine B Receptor Partial Agonists targeting GRIN1 (Novartis, 6603720)

Link: https://pubchem.ncbi.nlm.nih.gov/compound/6603720
Set type: drug perturbation
Association: gene-drug perturbation associations by differential expression of gene following drug perturbation
Measurement: gene expression by RNA-seq

Increased expression (2):
ARHGEF39, RPS21
